Gene list: PIK3R4
Organism: Homo sapiens
Source: Enrichr library LINCS L1000 CRISPR KO Consensus Sigs
Set type: genes differentially expressed after knockdown, knockout, mutation or overexpression of the named gene
Resource: https://maayanlab.cloud/sigcom-lincs/#/Download

Up-regulated or higher (246):
AAMDC, ABCC4, ACSL4, ADD3, ADM, AFP, AGT, AHSG, AKAP7, AKR1C3, ALDH1A1, ALDH5A1, ALOX5, ALOX5AP, APOA2, APOB, APOD, APOH, ARG1, ART3, ASRGL1, ATP8B1, BANK1, BCL2A1, BPI,
BUB3, C3, CALML4, CAMK2N1, CAMP, CAPN3, CASP10, CCNB2, CD52, CD74, CDCA4, CEACAM1, CEACAM8, CENPU, CFAP298, CFI, CHI3L1, CHN2, CHPT1, CKAP4, CKS2, CLC, CLDN3, CLEC11A, CLIC5,
COL5A2, CPA4, CPM, CRISP3, CSF2RB, CXCL8, CYP4F3, DAAM1, DAB2, DDAH1, DDX42, DEFA4, DHRS9, DKK1, DMAC2L, DMBT1, DNAJC9, DNTT, DPH5, DPP4, DPYSL2, ECM1, ELOVL5, EPX, ESR1,
F2R, F2RL1, FASN, FCGR3B, FCN1, FN1, FSD1, G0S2, GABRP, GALC, GALNT6, GJA1, GMPR, GREB1, GSTO1, HACD1, HDAC9, HERC6, HMGN4, HP, HSDL2, HSPB1, IFI44L, IFI6, IFIT1,
IFIT3, IFITM1, IGF1, IGF2BP3, IGFBP4, IGFBP5, IL17RB, IL1R1, IPO13, IRS1, ISG15, ITGA2B, JRKL, KANK1, KHDRBS3, KLK10, KLK11, KLK7, KRT23, LAMB1, LCN2, LGALS2, LGALS3, LGALS3BP, LIF,
LIMS1, LMCD1, LPAR1, LRRC17, LST1, LTF, LYZ, MAPT, MBOAT7, MEIS1, MGAM, MLPH, MME, MMP8, MPO, MS4A1, MS4A3, MX1, MYB, MYOF, NDUFB1, NFE2, NINL, NME4, NPAS2,
NPEPL1, NPRL2, NT5C2, NT5E, NTS, NXF3, OAS1, OAS2, OAS3, OFD1, OLFM4, OPHN1, ORM1, PAGE4, PALMD, PANK2, PAPSS1, PCMTD2, PCNA, PDZK1, PF4, PGLYRP1, PIM1, PLAAT4, PLIN1,
PLIN3, POLE2, PPBP, PRG2, PRG3, PRTN3, PSTPIP2, PTGS1, PTPN3, PTX3, PUDP, PYGB, QDPR, RASGRP1, RBBP8, RBP4, RELN, RETN, RGS10, RHOB, RPS27L, RSAD2, RTP4, RUBCNL, RUNX1,
S100A12, SCD5, SCGB1D2, SCGB2A1, SCUBE2, SERPINA1, SERPINA3, SERPINE2, SEZ6L2, SFRP1, SLC15A2, SLC26A2, SLC27A2, SLC37A4, SLC47A1, SLC6A14, SORD, SPDEF, SPON1, SRGN, SRPX, STC2, STX3, TARBP1, TCL1A,
TCN1, TFPI2, TGM2, THBS1, TIMM9, TM4SF20, TMEM164, TRIM22, TSNAX, TUBA1A, UGCG, VAV3, VPREB3, VPS28, VTCN1, WASHC4, XAF1, ZBTB18, ZNF160, ZNF611, ZNF91

Down-regulated or lower (248):
RAB7A, FBP1, C1QB, MEF2C, NAP1L2, S100A2, CCL4, KCNN2, ACKR3, CEBPD, MAL, BEX3, SDC2, STK10, APOLD1, COX17, RHOBTB3, GPR87, GIMAP6, PPP2R2A, BOLA1, CRIP1, CA2, CDYL, ADIRF,
HSD17B2, SST, ASS1, CCN3, COPS7A, PJA1, PCCB, CXCL12, CHN1, ASPN, MLF1, LAMB3, SLC6A8, SOX11, ADGRE2, THBD, F13A1, CD14, HACD2, NR4A2, ADGRL2, IMPA1, THY1, GLT8D2, MT1M,
DLG1, ANGPT2, TSPAN12, HSPA4L, IFNGR1, PIK3R4, SERPINI1, PELO, CHP1, SC5D, DACT1, BCHE, MMP2, ITM2C, ANOS1, EDNRB, MGP, PAN2, CFD, DPT, MYLIP, PSCA, MAGEA6, GLS2, CPE,
CHMP7, RXRA, NOTCH3, MED21, ANXA10, MTMR2, SLC39A14, MXRA5, PHF10, SNAI2, AOPEP, LIMCH1, PDE10A, MCTP1, XPO7, CD163, RBM23, DCLK1, TPBG, GPR137B, CCL8, EMP2, MRPL3, DEFA5, SELENOT,
COL11A1, ABCF3, TCEAL2, PKIA, IL10RA, MYH9, CTSZ, DOCK9, TFDP2, ASNS, MAP2K1, GSK3B, NDN, PER2, SLC31A2, GREM1, ABCG1, SELE, EHD4, PBX3, ID1, OLFML2A, CCNB1, PLCB1, CALB1,
NUP155, ARG2, PRDX2, TMEM176B, VCAM1, CALCRL, PHLDA1, SSBP2, MAK16, NPTX2, ISL1, AUTS2, PCDH17, ASTE1, MYO1B, SPRED2, CRABP2, TMEM39A, UST, RCAN2, SLIT2, TSPAN8, PDE1A, FXYD6, TCP1,
CD40, GAREM1, PFKP, SLC33A1, FLT1, EZR, PDE2A, FGF13, CREG1, CREM, INSR, UMPS, L1CAM, IFT122, PEX3, FZD10, MAN1C1, ADGRL4, GATM, KMO, CDC42SE1, GCH1, RPS4Y1, ADCY3, TMEM45A,
NDUFB4, COXFA4L2, NOTCH1, CALCA, TAC1, TBC1D2B, TMEM255A, MN1, CD44, SF3A1, CLU, HMGN5, STK26, STAB1, MUC4, KRT17, ITM2A, PPP1R16B, TSC22D2, FIS1, TNFAIP6, CXCL5, OLFML2B, ITPR1, IL11RA,
HGF, PLXND1, VSIG4, KDR, ETNPPL, ODC1, CBS, ACOT7, NELL2, KDM5D, PLVAP, PCSK1, DDX3Y, FEZ1, DSE, GPM6A, CP, NTRK2, AP2M1, CLDND1, ZBTB10, SOHLH2, UPP1, PPP1R13B, PRPF3,
MPPED2, CNBP, PLK2, UAP1, DIAPH1, CCL11, SCG5, GAL, MMP12, SGCE, BMP2, TMEM204, CLEC3B, DCTN6, CXCR4, ELL2, PI4KA, ACAT2, NAP1L3, PTGER4, SLC12A2, FAIM, PER1
